nalidixic acid-3668
Homo sapiens, Harmonizome dataset CMAP Signatures of Differentially Expressed Genes for Small Molecules

Set type: small molecule perturbation
Association: gene-small molecule associations by differential expression of gene following small molecule perturbation
Measurement: gene expression by microarray

Increased expression (99):
BTF3P11, BLTP1, STARD8, SH2D3A, STUM, VIPR2, CD53, UCHL1, SPINK5, OR2B6, MRC2, CYTH3, AGO4, MYL11, DGCR5, MUC3B, CACNA2D1, CYP3A5, SDHB, MFHAS1, VPS50, ANXA10, SH3BP2, SLC7A8, TNNT2,
PRAF2, PRPH2, ATP8A2, FAM182B, FSHB, PAX2, THRB, RUNX1, CLTC, CCDC40, ODAD2, PGAP4, TRIM23, ITGA4, UCN, MZF1, TRIM14, IL2RG, RAP1GAP, C5AR2, HHIPL2, FZD1, MYEF2, RORA, KRT85,
DNAAF1, NEURL1, MS4A1, GAB1, TAT, GPR137, CLCN1, LINC00474, ECM2, CHI3L2, GLYAT, KLHL18, TRD, CHRNG, IGLJ3, CTNND2, PLEKHS1, WNT16, ZSCAN2, WNT2B, FGFR1, ACTC1, SMPD1, ARVCF, OSGIN2,
SLC15A2, BMP7, HRG, ATP6V0A1, SERHL2, ACVR1B, LRRC15, CNGB3, UNC5B, PPIL2, FGF8, SERPINA7, ADAM23, HTR4, PLXND1, SLC45A2, ITGB7, BRS3, HHAT, PSORS1C2, PDE3B, TRMT9B, KLHL29, NFASC

Decreased expression (96):
WDR33 NEK11 GAL3ST4 PPP2R3B PDZK1 KMT5A CHAC1 AP4M1 SDC3 SLC4A3 TBC1D19 MTNAP1 SH3TC1 LMCD1 TSPAN8 PGGT1B ST6GALNAC2 CLBA1 ERN2 IRF2BP1 DNAJA4 PTGES2 CYP1A1 CDK6 RASSF1
BLMH POLR3D CA9 PLEKHB1 FRS3 PLCG2 SERPINH1 PCSK7 ZFP30 TPRA1 TSC22D4 HAUS4 H3C3 ALOX12P2 SCAMP5 FBXL7 GPR176 FUZ SERGEF PLEKHF1 IFT81 SLC35H1 CWF19L1 MRM1 GFPT2
UBQLN4 CRISPLD2 LRRC37A3 MOXD1 MICOS10P1 CENPO CD70 GABRB2 IQCC SLC20A2 SMARCD3 MEGF8 RAB4B RHBDD3 SAYSD1 TM7SF2 HSPA1L ANP32A-IT1 PICK1 SYNE3 ABHD17B ROM1 ORAI3 GPR19 ZNF32
LY6G5C RAB3IL1 OLFML2A PODNL1 DDIT3 FLJ21369 ZNF639 GLB1L ZNF428 ZNF528 TEDC2 MMP3 ZNF10 PDK1 LIPG KDM7A ZNF276 POLM KCTD20 CDK20 C1orf105
